Organism: Homo sapiens
Source: CM4AI KOLF21J CRISPRi Gene Perturbation Atlas, Harmonizome

Up-regulated genes (247):
ARHGDIB VN1R1 F13A1 CYGB OR2A25 C5orf46 ANXA13 CDK18 CSNK1A1 ZNF560 GABRA6 ADIPOQ CCDC70 ASIC3 DLGAP5 NMUR2 CD27 SLC30A2 TIMM17B ANKAR NBEAL1 KCNA1 TSPAN1 MYH6 TLE6
SERPINA9 CRYBA4 ALPK2 SLC46A3 STYXL2 EFCAB3 KLF5 SH2B1 DCTD PLVAP PTP4A1 SLC11A1 NOX1 ENPP6 SLC61A1 PLPP1 H3C3 APIP CALCA MTTP EXTL1 GLYATL1B SPEGNB BIVM MPP4
SRSF11 KAT7 ARPP21 HLA-DOB NPR3 NME8 ZC3H8 LCK BRINP3 GSTT2B TGM3 APOBEC3H TAS1R2 RPS27A KRTAP5-11 EPHB1 TKFC CD63 OR14J1 TIMD4 IL1R2 CSTF1 CYFIP2 RASA4 FGF21
PTGS1 SLITRK1 CELF3 PLK5 C1orf162 CALHM1 SMIM38 LOXL3 CALR SLC35F1 BAIAP3 SIRT4 OR52P1 NEDD4L PAGR1 E2F4 RAD1 SH2D6 CIMIP2C VCX3A IL17REL PKD2 UBE2L5 FRG2C MESP1
FAM177B ANKRD31 MUC22 ADAMTSL5 HNRNPA1L3 H2BK1 CBFA2T2 VTCN1 FHAD1 ITGB7 APOBEC3G HIGD1A CIMAP1D DLX4 SLC35F3 ACTL7A PTGDS CNR2 IGFL2 COMMD1 SFI1 PLET1 EGLN1 NUP42 UPK3A
ZSWIM1 RIMBP2 SAMD7 ARMCX6 SLC11A2 RPS16 GATA1 PCDHGA9 FSD2 TEKTL1 KLHL33 PCDHGA3 CTXND1 OR51I2 ICAM4 KIF12 CD6 SIX1 PTGER1 FXYD3 DOK7 FASN MYO1G PRKAR2A COPG2
AIRE MPL PIEZO1 REP15 TACC1 FBXO47 B3GNT4 C10orf90 LBX2 ENKD1 PEAR1 CCN5 MT1A ATOH7 FCER2 C1QL3 ZNF471 RFESD NDST1 DRC12 ALOX15B EHD2 SLC25A45 CD96 OLFML1
SH3TC2 EXOSC5 CCDC63 RNF227 MNS1 PSD2 NMUR1 GALK2 CXCL3 MAP3K19 PVR GFAP TCN1 EZHIP BLNK CD300LF TTPAL EXOC3L1 EOMES RPEL1 UNC45B RD3 UST SLC35A5 UBE2G2
MTO1 ROM1 RTBDN MAST3 TAC4 PRRC2C C1QL4 PTCHD4 ADAMTSL2 BSND NR2F6 BIRC3 POLR2I SLF1 BARX2 UBAC2 DNAJB13 SLC2A2 FADS6 MUSK CDC34 ZNF230 LOC122539214 ETNPPL MGAM2
MANEAL LY6S ZNF491 SETD4 EIF3G SPINK9 PLEKHA5 DERL2 FTL HTATIP2 GPR33 SCGB1A1 ALOX15 VPREB3 GCKR CHRM1 ALDH3B1 PIWIL1 ANKK1 OVOL3 CCL15 ZNF703

Silenced gene: SBK2
